Gene set: Methylthiouracil_NCI-H23
Species: Homo sapiens
Database: Harmonizome dataset Tahoe Therapeutics Tahoe 100M Perturbation Atlas
Description: Methylthiouracil perturbation in NCI-H23 cell line (Tahoe Therapeutics)
Set type: drug perturbation
Association: gene-drug perturbation associations by differential expression of gene following drug perturbation
Measurement: gene expression by RNA-seq

Increased expression (100):
ERRFI1, ZCCHC7, PABPC1, COPA, CCNL1, ERO1A, SLC2A3, RICTOR, EGR1, POTEF, USP34, TXNRD1, UBE2H, JMJD1C, RAB7A, HERC4, FOS, ITGB1, CSNK1A1, MKLN1, EXT1, VMP1, PPP6R3, TMBIM6, GFPT1,
CLTC, NUP58, NDRG1, ANXA5, CCT4, SHC1, WDR43, ARF4, KHDC4, CRY1, SND1, BBX, KPNA4, GOLT1B, FMNL2, ZFAND3, SEPTIN2, NCKAP1, SBNO1, IGF2, MEMO1, SF3B1, PYGL, PTK2, PIK3C2A,
PHF21A, CAMKMT, ANO6, HIVEP2, WNK1, GPHN, OGT, NABP1, ADAR, MLF1, AKAP9, BLTP1, ATXN2, MLLT10, AKT3, TMEM39A, CPNE1, ADAM17, PRPF8, BRD2, HIPK1, FOSB, TAS2R14, RBPJ, UBA6,
NCAPG2, PSME4, EEF1A1, BNIP3L, UBE2D3, MSN, TFG, SEC31A, SNX27, MED13L, AFF3, ASXL2, ARIH1, SRRM2, PDE4D, QKI, NUFIP2, RRP12, ASH1L, SUCO, GOLPH3, SPRED2, HELZ, SREBF2, SRP54

Decreased expression (100):
- TMSB10 (thymosin beta 10)
- TFPI2 (tissue factor pathway inhibitor 2)
- RPS27A (ribosomal protein S27a)
- UBC (ubiquitin C)
- PTMA (prothymosin alpha)
- HSP90AB1 (heat shock protein 90 alpha family class B member 1)
- RPL23 (ribosomal protein L23)
- VIM (vimentin)
- RPS3 (ribosomal protein S3)
- NPM1 (nucleophosmin 1)
- RPS8 (ribosomal protein S8)
- RPL26 (ribosomal protein L26)
- AHNAK (AHNAK nucleoprotein)
- RPS29 (ribosomal protein S29)
- ENO1 (enolase 1)
- RPL37 (ribosomal protein L37)
- RPS27 (ribosomal protein S27)
- RPS12 (ribosomal protein S12)
- DNAJC5 (DnaJ heat shock protein family (Hsp40) member C5)
- RPS21 (ribosomal protein S21)
- RPS19 (ribosomal protein S19)
- RPLP1 (ribosomal protein lateral stalk subunit P1)
- RPL5 (ribosomal protein L5)
- RPL19 (ribosomal protein L19)
- MYL12B (myosin light chain 12B)
- RPL37A (ribosomal protein L37a)
- CALM2 (calmodulin 2)
- RPL12 (ribosomal protein L12)
- EIF4A1 (eukaryotic translation initiation factor 4A1)
- TPT1 (tumor protein, translationally-controlled 1)
- TM4SF1 (transmembrane 4 L six family member 1)
- EIF3A (eukaryotic translation initiation factor 3 subunit A)
- RPLP2 (ribosomal protein lateral stalk subunit P2)
- RPL31 (ribosomal protein L31)
- RPL36 (ribosomal protein L36)
- CAVIN1 (caveolae associated protein 1)
- RPS17 (ribosomal protein S17)
- RPL38 (ribosomal protein L38)
- SET (SET nuclear proto-oncogene)
- RPS10 (ribosomal protein S10)
- RPL27 (ribosomal protein L27)
- HNRNPA2B1 (heterogeneous nuclear ribonucleoprotein A2/B1)
- RPL34 (ribosomal protein L34)
- BASP1 (brain abundant membrane attached signal protein 1)
- MYL12A (myosin light chain 12A)
- RPL17-C18orf32 (RPL17-C18orf32 readthrough)
- RPS15 (ribosomal protein S15)
- IMMP2L (inner mitochondrial membrane peptidase subunit 2)
- IFI6 (interferon alpha inducible protein 6)
- RPL36A (ribosomal protein L36a)
- RPL9 (ribosomal protein L9)
- RPL28 (ribosomal protein L28)
- RPS4X (ribosomal protein S4 X-linked)
- ANP32E (acidic nuclear phosphoprotein 32 family member E)
- TPM2 (tropomyosin 2)
- ATP5F1E (ATP synthase F1 subunit epsilon)
- RPL8 (ribosomal protein L8)
- LOC112694756 (uncharaterized LOC112694756)
- RPL35 (ribosomal protein L35)
- PRRC2C (proline rich coiled-coil 2C)
- DNAJA1 (DnaJ heat shock protein family (Hsp40) member A1)
- PPFIA1 (PPFI scaffold protein A1)
- HNRNPH1 (heterogeneous nuclear ribonucleoprotein H1)
- ATRX (ATRX chromatin remodeler)
- PCBP2 (poly(rC) binding protein 2)
- LDHB (lactate dehydrogenase B)
- EEF1G (eukaryotic translation elongation factor 1 gamma)
- HMGB2 (high mobility group box 2)
- RPS25 (ribosomal protein S25)
- MYL6 (myosin light chain 6)
- S100A6 (S100 calcium binding protein A6)
- FTL (ferritin light chain)
- RPL18 (ribosomal protein L18)
- RPL32 (ribosomal protein L32)
- SF3B2 (splicing factor 3b subunit 2)
- PLCB4 (phospholipase C beta 4)
- YBX1 (Y-box binding protein 1)
- SFPQ (splicing factor proline and glutamine rich)
- RPL11 (ribosomal protein L11)
- XRCC6 (X-ray repair cross complementing 6)
- NAP1L1 (nucleosome assembly protein 1 like 1)
- BLTP2 (bridge-like lipid transfer protein family member 2)
- HLA-B (major histocompatibility complex, class I, B)
- ARL6IP1 (ARL6 interacting reticulophagy regulator 1)
- APP (amyloid beta precursor protein)
- RRM2 (ribonucleotide reductase regulatory subunit M2)
- RPS23 (ribosomal protein S23)
- RPL35A (ribosomal protein L35a)
- RPS14 (ribosomal protein S14)
- RPS13 (ribosomal protein S13)
- RIMS2 (regulating synaptic membrane exocytosis 2)
- RPL30 (ribosomal protein L30)
- CDK12 (cyclin dependent kinase 12)
- RPL4 (ribosomal protein L4)
- EIF5B (eukaryotic translation initiation factor 5B)
- GNB1 (G protein subunit beta 1)
- RPS11 (ribosomal protein S11)
- CCND2 (cyclin D2)
- CCND1 (cyclin D1)
- NACA (nascent polypeptide associated complex subunit alpha)
